# CB-88-OC19_0.01uM

Organism: Homo sapiens
Source: Harmonizome dataset NIBR DRUG-seq U2OS MoA Box Gene Expression Profiles
Set type: drug perturbation
Association: gene-drug perturbation associations by differential expression of gene following drug perturbation
Measurement: gene expression by RNA-seq

Dose=0.01uM, Prenalterol, beta-Adrenoceptor Agonists targeting ADRB1 (Novartis, 42396)

Increased expression (5):
- NONO (non-POU domain containing octamer binding)
- SF3B6 (splicing factor 3b subunit 6)
- SNRPD3 (small nuclear ribonucleoprotein D3 polypeptide)
- RPL31 (ribosomal protein L31)
- DMKN (dermokine)

Link: https://pubchem.ncbi.nlm.nih.gov/compound/42396
